BRD-K32185628
Homo sapiens, Harmonizome dataset LINCS L1000 CMAP Chemical Perturbation Consensus Signatures

Set type: small molecule perturbation
Association: gene-small molecule associations by differential expression of gene following small molecule perturbation
Measurement: gene expression by L1000 assay

Increased expression (214):
ARHGAP1, MAN2B2, ZEB2, KAT7, EGFL6, DNAJC13, PLCB4, VAV3, PZP, PAX8, CYTIP, EXOC2, FCHSD2, CCN3, TESMIN, SMARCAL1, PDGFRB, LAMA3, TENM4, COL14A1, SLAMF8, PDZRN4, SLC39A8, SETD1B, KCNJ2,
ECPAS, PABPC1, MAP2K5, PAAF1, CILP, IDO1, C3, FLOT1, ADD1, VPS52, CDC16, ZFYVE26, NOX1, POLA1, MCTP2, GOLGA1, BCL2L14, TECPR2, MDC1, POU2AF1, PDE1A, MBOAT2, GUCY1A2, MEFV, TEC,
LXN, BACE1, HSPA1L, SELP, CH25H, RABGGTA, TSC22D1, P2RY6, SRPRA, LY75, H2BC12, ZMYM3, SLC12A8, TRAPPC6A, CCDC7, BICC1, NSD2, RSF1, TFCP2, ASXL2, PSG1, LRRK1, FASLG, CREBBP, CEL,
TMEM109, EDAR, SERPINB1, PABPC4, PIK3CB, SSH3, SEPTIN11, MYOF, VGLL3, TAP1, TP53BP1, WFDC2, SLCO1A2, ADAMTSL3, TSC1, HOXB2, PARP1, SUGP2, CDH6, BDH1, VWA8, TNS3, BBS1, BHLHE41, CPQ,
HDAC6, CXCL10, RCAN2, KCNJ15, IL15RA, DROSHA, PIK3CD, TSBP1, NABP1, PTGIS, HOXB5, S100PBP, LRRC32, UCP2, RPAP1, KHDRBS1, INTS9, OLFML1, RNLS, NID2, MMP7, RALBP1, APOL1, VLDLR, AP1M2,
DPF2, SMARCA4, TRMT1L, ZNHIT6, AP1G1, CFAP70, DTX4, R3HDM1, PSTPIP2, RUNX1T1, SMC3, IL7, ALG8, THADA, ZNF835, CTCF, SSRP1, TGOLN2, CA12, EXOSC10, MAN1A1, NR3C2, HNRNPU, ME3, ADNP,
NLRX1, TGM2, CPA3, SEC14L5, HTATSF1, LAX1, RPL7, ZHX2, TXLNA, P2RY13, HECW1, ERMAP, TRIM44, MAPK13, VPS33A, NELFA, ESR1, SPTA1, MS4A2, IL21, TFF3, ERLIN2, SLAMF7, HLA-DOB, CX3CR1,
ORAI3, NOL9, KLHL3, MXRA5, JCHAIN, PITRM1, RTP4, OR52A1, CELF2, GVINP1, LAMP1, PIK3R4, MTHFD1, THSD4, FOCAD, ACSL5, P2RY14, NUP133, FMOD, GIMAP4, ZNF318, FCAR, MSRB2, NCOA6, GBP1,
PLAA, SPDEF, FBXL4, ZNF528, SLAMF1, COBLL1, SPAG4, SLC24A1, SNX19, WFDC1, CYP2B6, IL20RA, STS, PHIP

Decreased expression (206):
PEPD PPP2R5B CEBPA PAX3 GUK1 CENPBD2P EIF4A1 IRX4 GPD1 NKX3-2 CDK5 SNCB RLBP1 IL17RC PPP4C BET1L FOXB1 PCDHGC3 DBNDD1 EXO1 ABCG5 CCNC AHDC1 NXPH4 OPRL1
TMSB15A SNN PHKG1 SPHK1 MTTP BZW2 RAB31 AMD1 SDHAF1 POLR2D KCNE1 FKBP14 TRPM8 TOM1L2 TRABD KRT33A ASIP SH3TC1 SOSTDC1 H1-3 GRTP1 ABCB8 BTNL8 SMOX FABP7
ZNF343 TXN2 DDT ACE HPCAL1 TAGLN2 MAP3K10 TLX3 ROPN1B CASZ1 PAX7 SH2D1A PYCR3 GPC5 OSBPL2 CLDN18 PRELID3B CCDC85B KPTN UBE2G2 CCK DGAT1 BCAP29 GFRA2 NCAPH2
KHK RFC2 ISG20L2 GAS2L1 CRIP2 TUFM NINL G0S2 PGC POU3F2 HYAL2 KLK15 EXOSC4 ADK LYL1 TRAF4 CMC2 CAV2 EPHB4 COQ8B RRP7A NRN1 GFUS RAB5IF GNMT
HNF1A GCAT MCAT IGFLR1 GRK2 MTMR12 FGF14 SAMD4B DDX51 LY6H CUX2 FKBP1A APOE ASIC4 ACOT7 SNTG2 SGTA LGALSL POLD1 TWF2 ARRB2 CPVL ZDHHC14 RAB40C RND2
HTR1A PSPN CIDEC H1-1 CBX8 NDUFAB1 IL1R2 POLR2F TM4SF5 PITX3 ZNF669 MUC3A CD52 EPCIP GNG4 SPEG PPP1R1A CACNA1F MAP3K3 SDHAF3 EMC9 CEBPG SNX11 TTYH1 EFNA3
XPNPEP3 ACOT8 CALML5 ATP4A MLN MIS18A SIGLEC7 APOC2 PPY2P VPS37B UCKL1 TIGAR ART3 KCNF1 ATXN7L3B KRT85 ABHD17A RGS6 CPNE6 H1-0 PLEKHH3 SPI1 ATP6V0B WNT1 ADAM15
DOC2A CA5A SIVA1 FBXL8 DUSP21 KLHDC3 CAMK4 DPEP2 ARHGAP4 FZD9 TNFRSF4 GALR2 REG1A FER CENPM SEC14L2 CADM4 CEND1 SCN2A NEUROG3 NDUFA9 GRM2 ARSF ERH NOL3
CACNG2 RAC3 IL17B CRYBB2 FNDC4 TAOK2
